# ERK5-IN-2_hTERT-HPNE

Organism: Homo sapiens
Source: Harmonizome dataset Tahoe Therapeutics Tahoe 100M Perturbation Atlas
Set type: drug perturbation
Association: gene-drug perturbation associations by differential expression of gene following drug perturbation
Measurement: gene expression by RNA-seq

ERK5-IN-2 perturbation in hTERT-HPNE cell line (Tahoe Therapeutics)

Increased expression (100):
FN1, VIM, GAPDH, HSP90B1, AKAP12, INHBA, HLA-B, EEF2, COL6A1, B2M, TPT1, COL6A3, ASPH, CXCL8, CD44, MYO10, CALR, LIMS1, NALF1, TGFBI, SERPINE1, MYH9, TMSB10, TRIO, MT2A,
STC1, SPARC, LDHA, ENO1, KCNMA1, EIF1, HIVEP2, HSP90AA1, ITGB1, COL6A2, HSP90AB1, PRKG1, HMGA2, NDRG1, BNIP3L, PAPPA, PLOD2, RPS12, NAV1, DST, FTL, GBE1, ERO1A, RPS8, JARID2,
P4HB, RPS6, TIMP1, ANXA2, ADM, VEGFA, PRRC2C, KTN1, HLA-A, ACTG1, PPP1R15A, ALCAM, RPL37A, FTH1, FBN1, TNFAIP3, RPL23, RPS3, HLA-E, PKM, PGK1, GLIS3, TPM4, AGAP1, FAM13A,
PITPNC1, P4HA1, CALM1, RPLP1, CANX, APP, SAMD4A, PTMA, LOX, LRRFIP1, ADAMTS6, MACF1, TIMP2, CTSB, RPS19, GOLGA4, FMNL2, RPL31, CDH13, HIPK2, MAGI2, CALU, ZSWIM6, ENO2, RPL26

Decreased expression (100):
- PDE4D (phosphodiesterase 4D)
- CDK17 (cyclin dependent kinase 17)
- ZEB1 (zinc finger E-box binding homeobox 1)
- MDM2 (MDM2 proto-oncogene)
- PLPP3 (phospholipid phosphatase 3)
- ARHGAP21 (Rho GTPase activating protein 21)
- ADGRB3 (adhesion G protein-coupled receptor B3)
- H1-0 (H1.0 linker histone)
- NAA16 (N-alpha-acetyltransferase 16, NatA auxiliary subunit)
- MMP1 (matrix metallopeptidase 1)
- ATP13A3 (ATPase 13A3)
- COL5A3 (collagen type V alpha 3 chain)
- SPRED2 (sprouty related EVH1 domain containing 2)
- SOCS5 (suppressor of cytokine signaling 5)
- GPCPD1 (glycerophosphocholine phosphodiesterase 1)
- ARHGAP24 (Rho GTPase activating protein 24)
- CEP95 (centrosomal protein 95)
- CCDC102B (coiled-coil domain containing 102B)
- TSHZ3 (teashirt zinc finger homeobox 3)
- SASH1 (SAM and SH3 domain containing 1)
- HIF1A (hypoxia inducible factor 1 subunit alpha)
- SMOX (spermine oxidase)
- RHOQ (ras homolog family member Q)
- SPRY4 (sprouty RTK signaling antagonist 4)
- RNF152 (ring finger protein 152)
- PAMR1 (peptidase domain containing associated with muscle regeneration 1)
- PLEKHA5 (pleckstrin homology domain containing A5)
- HHIP (hedgehog interacting protein)
- RPL6 (ribosomal protein L6)
- PIK3C2A (phosphatidylinositol-4-phosphate 3-kinase catalytic subunit type 2 alpha)
- BRWD3 (bromodomain and WD repeat domain containing 3)
- MON2 (MON2 regulator of endosome-to-Golgi trafficking)
- CAPZA1 (capping actin protein of muscle Z-line subunit alpha 1)
- ADAMTS16 (ADAM metallopeptidase with thrombospondin type 1 motif 16)
- APAF1 (apoptotic peptidase activating factor 1)
- UBE2E3 (ubiquitin conjugating enzyme E2 E3)
- RARS1 (arginyl-tRNA synthetase 1)
- CDC27 (cell division cycle 27)
- SPRED1 (sprouty related EVH1 domain containing 1)
- ECD (ecdysoneless cell cycle regulator)
- EBF1 (EBF transcription factor 1)
- TUBB6 (tubulin beta 6 class V)
- PPM1D (protein phosphatase, Mg2+/Mn2+ dependent 1D)
- HS3ST3A1 (heparan sulfate-glucosamine 3-sulfotransferase 3A1)
- PARVA (parvin alpha)
- GRB2 (growth factor receptor bound protein 2)
- EDNRA (endothelin receptor type A)
- HAS2 (hyaluronan synthase 2)
- SYAP1 (synapse associated protein 1)
- LUC7L (LUC7 like)
- YES1 (YES proto-oncogene 1, Src family tyrosine kinase)
- TRPC4 (transient receptor potential cation channel subfamily C member 4)
- PRMT9 (protein arginine methyltransferase 9)
- GOLT1B (golgi transport 1B)
- HOXB3 (homeobox B3)
- PPIP5K2 (diphosphoinositol pentakisphosphate kinase 2)
- SYNJ1 (synaptojanin 1)
- IREB2 (iron responsive element binding protein 2)
- FBXO38 (F-box protein 38)
- DNAJB14 (DnaJ heat shock protein family (Hsp40) member B14)
- RAPGEF2 (Rap guanine nucleotide exchange factor 2)
- ANLN (anillin, actin binding protein)
- GLI2 (GLI family zinc finger 2)
- G2E3 (G2/M-phase specific E3 ubiquitin protein ligase)
- FBXW7 (F-box and WD repeat domain containing 7)
- ARID3B (AT-rich interaction domain 3B)
- MED23 (mediator complex subunit 23)
- USPL1 (ubiquitin specific peptidase like 1)
- MSI2 (musashi RNA binding protein 2)
- SCLT1 (sodium channel and clathrin linker 1)
- SP3 (Sp3 transcription factor)
- PRPF3 (pre-mRNA processing factor 3)
- NUP214 (nucleoporin 214)
- USP3 (ubiquitin specific peptidase 3)
- DUSP10 (dual specificity phosphatase 10)
- DDB2 (damage specific DNA binding protein 2)
- NEMF (nuclear export mediator factor)
- KCTD10 (potassium channel tetramerization domain containing 10)
- TSLIG1 (tRNA splicing ligase complex subunit 1)
- TUBE1 (tubulin epsilon 1)
- PTCHD4 (patched domain containing 4)
- AREL1 (apoptosis resistant E3 ubiquitin protein ligase 1)
- NDFIP2 (Nedd4 family interacting protein 2)
- XPNPEP3 (X-prolyl aminopeptidase 3)
- ADAMTS4 (ADAM metallopeptidase with thrombospondin type 1 motif 4)
- TBX18 (T-box transcription factor 18)
- COL1A1 (collagen type I alpha 1 chain)
- PALS2 (protein associated with LIN7 2, MAGUK p55 family member)
- CAPNS1 (calpain small subunit 1)
- ANKRD50 (ankyrin repeat domain 50)
- TENT2 (terminal nucleotidyltransferase 2)
- DCUN1D3 (defective in cullin neddylation 1 domain containing 3)
- TMEM39A (transmembrane protein 39A)
- DCP1B (decapping mRNA 1B)
- VGLL3 (vestigial like family member 3)
- VPS54 (VPS54 subunit of GARP complex)
- AARSD1 (alanyl-tRNA synthetase domain containing 1)
- PID1 (phosphotyrosine interaction domain containing 1)
- ZMYM6 (zinc finger MYM-type containing 6)
- ETNK1 (ethanolamine kinase 1)
